Organism: Homo sapiens
Source: Enrichr library HDSigDB Human 2021
Set type: gene signatures collected for Huntington's disease research
Resource: https://www.hdinhd.org/

Genes (579):
ABCA17P, ABCA3, ABCB7, ABCD1, ACOT9, ACTL6B, ADGRG2, AGAP2, AIFM1, ALDH1A2, ALG13, ALPK3, AMER1, AMMECR1, AMN, AMOT, ANKRD11, ANKRD34B, ANTKMT, AP1S2, AP3M2, APBB2, APEX2, APOO, APOOL,
AR, ARAF, ARHGAP4, ARHGAP45, ARHGAP6, ARHGEF17, ARMCX1, ARMCX2, ARMCX3, ARMCX4, ARMCX5, ARMCX5-GPRASP2, ARMCX6, ARX, ASTN2, ATG4A, ATP2A3, ATP5MC2, ATP6AP2, ATP7A, ATRX, AVPR1A, BCAP31, BCOR, BCORL1,
BEX1, BEX2, BEX3, BIRC8, BMP8A, BMP8B, BRCC3, BRWD3, C1GALT1C1, CABCOCO1, CACNA1F, CARMIL2, CASK, CCDC160, CCDC22, CD99L2, CDK16, CDKL5, CDX4, CELF6, CETN2, CFAP47, CFAP91, CHM, CHRDL1,
CIART, CILP2, CITED1, CKB, CLCN4, CLCN5, CMC4, CMYA5, CNIH3, CNRIP1, COL4A5, COL4A6, COMP, COX7B, CPEB1, CPLX3, CSNK1D, CSTF2, CTBS, CTPS2, CUL4B, CXCL12, DAB2IP, DANCR, DARS1,
DBX1, DCAF12L1, DCAF12L2, DCHS2, DDR1, DDX3Y, DGKK, DIAPH2, DIAPH3, DIO3, DKC1, DLG3, DMD, DNAAF6, DNAI1, DOCK1, DOCK11, DUSP1, DUSP9, DYNLT3, EBF1, EBP, EDA, EFCAB3, EFNB1,
EIF1AX, EIF1AY, EIF2AK4, EIF3M, ELF4, ELK1, EMD, EML3, ENOX2, EOLA1, EOLA2, ESPN, FABP5, FABP5P3, FAM120C, FAM219A, FAM3A, FANCB, FBXL21P, FBXO21, FGF13, FHL1, FHL2, FMC1, FMC1-LUC7L2,
FMR1, FNDC1, FOXD3, FOXG1, FOXO4, FRMPD4, FTSJ1, FUNDC1, FUNDC2, FZD1, FZD7, G6PD, GAB3, GABRA3, GABRG1, GABRQ, GATA3, GCNT2, GDF7, GDI1, GLA, GLIPR1L2, GPC3, GPKOW, GPR173,
GPR25, GPRASP1, GPRASP2, GRIA3, GRIPAP1, GRM1, GRP, GSPT2, GUCY2D, H2BC18, H4C1, H4C11, H4C12, H4C13, H4C14, H4C15, H4C16, H4C2, H4C3, H4C4, H4C5, H4C6, H4C8, H4C9, HAUS7,
HCCS, HCFC1, HDAC6, HDX, HENMT1, HLA-DRB1, HLA-DRB3, HLA-DRB4, HLA-DRB5, HMGB3, HMGN5, HNRNPF, HNRNPH2, HOXA2, HOXA3, HOXA4, HOXA5, HOXB1, HOXB3, HOXB6, HOXB7, HOXB9, HOXD10, HOXD8, HOXD9,
HPRT1, HS6ST2, HSD17B10, HSPA2, HSPB1, HTATSF1, HTR2C, HUWE1, IDH3G, IGBP1, IGBP1C, IKBKG, IKZF3, IL13RA1, IL4I1, INSYN2A, INTS6L, IRAK3, IRS2, ISOC2, JADE3, JUNB, KANK1, KCNA7, KCNC3,
KCNC4, KCND1, KCNE5, KCNK9, KCNN4, KCNS2, KDM3B, KDM5D, KIAA0930, KIF17, KIF21B, KIF4A, KIF4B, KLF8, KLHL24, KLHL34, KLHL4, LAGE3, LAMP2, LANCL3, LAS1L, LDOC1, LHX1, LHX8, LIG4,
LMAN2, LONRF3, LRCH2, MACROD2, MAFF, MAGED1, MAGED2, MAGEE1, MAGEE2, MAGEH1, MAGT1, MAP1LC3A, MAP4K1, MAP7D3, MBNL3, MBTPS2, MCF2, MCTS1, MECP2, MED12, MED14, MEX3B, MGA, MGMT, MID1,
MID1IP1, MIR1247, MMGT1, MORC4, MORF4L2, MOSPD1, MOSPD2, MPDU1, MPL, MPP1, MPP2, MRPL36, MRTFB, MSL3, MSX2, MTA2, MTCP1, MTHFD1L, MTM1, MTMR11, MYADML2, MYLK, MYO1G, NAA10, NAP1L2,
NDP, NDUFA1, NDUFB11, NEXMIF, NHS, NHSL2, NKAP, NKRF, NKX2-6, NLGN3, NLGN4X, NLGN4Y, NONO, NR5A1, NRBF2, NRIP2, NRIP3, NRK, NSD1, NSDHL, NSUN5, NSUN5P2, NUP62CL, NXPH1, NXT2,
OGT, OTUD5, PABIR2, PABIR3, PAK3, PAQR9, PBDC1, PCDH11X, PCDH11Y, PCDH19, PCYT1B, PDCD5, PDE4C, PDGFRA, PDHA1, PDLIM2, PDZD11, PDZD8, PER3, PFN3, PGK1, PGRMC1, PHF6, PHF8, PHKA2,
PIGA, PIM2, PIR, PJA1, PLS3, PLXNA3, PLXNB3, PNCK, PORCN, POU3F2, POU3F4, PPP1CC, PPP1R14A, PPP1R3F, PPT2, PQBP1, PRAF2, PRDM14, PRDM2, PRDX4, PRKCZ, PRKX, PRKY, PRPS1, PRRG1,
PRRT1, PRRT3, PSMD10, PTGDS, PTPRN2, RAB33A, RAB39B, RADX, RAI2, RAP2C, RAVER1, RBBP7, RBM10, RBM3, RBM41, RBMX, REC8, RENBP, REPS2, RGN, RGS14, RHOB, RHPN2, RHPN2P1, RIN3,
RLIM, RNF113A, RNF128, RNF207, RNF32, RNPC3, RP2, RPGR, RPL36A, RPL39, RPS4X, RPS6KA3, RPS6KA6, RRAGB, RTL4, RTL5, RTL8A, RTL8B, RTL8C, RTL9, RTN3, SCN4A, SH3BGRL, SHROOM4, SIX6,
SKAP1, SLC10A3, SLC25A14, SLC25A43, SLC25A5, SLC25A53, SLC35A2, SLC44A2, SLC6A12, SLC6A8, SLC9A6, SLITRK2, SMAD2, SMARCA1, SMIM10, SMIM10L2A, SMIM10L2B, SMS, SNX12, SNX21, SOWAHA, SOWAHD, SOX1, SOX2-OT, SOX3,
SP8, SPEG, SRSF4, SSR4, STAG2, STEEP1, STK26, STMN4, STOML1, STXBP5L, STYXL2, SUMO3, SUV39H1, SYN1, SYP, SYTL1, TAB3, TAF1, TAF1L, TAF4, TAF9B, TBC1D25, TBC1D8B, TBCD, TBL1X,
TBL1Y, TBR1, TBX22, TCEAL1, TCEAL3, TCEAL5, TCEAL7, TCEANC, TFE3, THBS1, THOC2, TIMM17B, TIMM8A, TMEM121B, TMEM164, TMEM167B, TMEM185A, TMEM255A, TMEM35A, TMLHE, TMSB15A, TMSB4X, TNFAIP2, TP53I13, TRIL,
TRIM71, TRMT2B, TRO, TRPC4, TRPC5, TSC22D3, TSPAN7, TSPYL2, TSR2, TSSK3, TTC22, TTC32, UBA1, UBE2A, UBQLN2, UPF3B, UPRT, USP51, UTP14A, UTP14C, UXT, VAX1, VBP1, VWA3B, WDR13,
WDR44, WDR45, XIAP, XK, XKRX, YIPF6, ZBTB46, ZC3H12D, ZC4H2, ZCCHC12, ZCCHC18, ZDHHC15, ZDHHC9, ZFP36L2, ZIC3, ZMAT1, ZMYM3, ZNF275, ZNF287, ZNF385A, ZNF449, ZNF471, ZNF518B, ZNF703, ZNF711,
ZSCAN18, ZXDA, ZXDB, ZYG11A

Gene set: Changes In DNA Methylation In Occipital Lobe Region Of AD Vs Control GSE72778
Study: GSE72778
